Peripherally Engraft Independent Irradiation GSE84819 1
Mus musculus, Enrichr library RNAseq Automatic GEO Signatures Mouse

Study: GSE84819
Set type: genes differentially expressed between conditions of a GEO RNA-seq study

Up-regulated or higher (250):
Aars1, Abi3, Abl2, Ablim1, Ache, Adamts16, Adamts1, Adarb1, Adgrg1, Ajm1, Amotl1, Arap3, Arhgap32, Arhgap5, Arhgef40, Arsg, Arvcf, Atp6v0a2, Atp8a2, B3galt5, B4galt1, Bahcc1, Bin1, Bin2, Bltp3a,
Bmpr1a, Cacna1a, Cass4, Ccdc93, Ccl3, Ccl4, Ccng1, Cd164, Cd34, Cd9, Cdh23, Cdk6, Cdkn1a, Cds1, Cfh, Cflar, Chd4, Chsy1, Ckap2l, Ckb, Cmtm6, Cmya5, Col27a1, Col6a3, Cpeb4,
Creb3l2, Csf1, Csmd3, Cst3, Ctsl, D630023F18Rik, Dagla, Daglb, Dapp1, Dennd4a, Dip2b, Dock9, Dusp8, Ecscr, Edem1, Edn1, Eeig2, Efnb2, Egr1, Egr2, Egr3, Eng, Entpd1, Hlf, Epb41l2,
Epha2, Exoc4, Eya4, Fam72a, Fam91a1, Fchsd2, Fhl3, Fhod1, Flnb, Fscn1, Gab1, Gabbr1, Gcnt1, Gdf15, Gem, Gfm2, Gimap1, Gimap6, Glul, Gm10409, Gm3005, Gm3020, Gm3164, Gm3194, Gm3252,
Gm3383, Gm3488, Gm3636, Gm3667, Gm3739, Gm7694, Golm1, Gpr84, Gripap1, H6pd, Herc2, Hspa12a, Icam1, Iffo1, Il1a, Il6st, Ildr2, Inka2, Ints6l, Itgam, Itgb3, Itpr2, Ivns1abp, Jam2, Kcnd1,
Khdrbs3, Klf12, Lag3, Lamtor3l, Large1, Ldhb, Liph, Lonrf3, Lrba, Lrp1, Lrrc3, Lrrc39, Macf1, Magi1, Maml3, Man1a, Map3k20, Map4k4, Ebf3, Med12l, Mertk, Mical3, Mlph, Mlxipl, Mob3c,
Mras, Mrc2, Mtcl2, Mylip, Myo18b, Myo6, Naa35, Naalad2, Nav2, Nav3, Nbea, Nckap5l, Nid2, Nos1ap, Nova1, Numb, Olfml3, P2ry12, P2ry13, P3h2, Pag1, Pard3b, Pcdhgb2, Pde2a, Pdgfb,
Peg10, Phgdh, Phyhd1, Pkp4, Plcb2, Plcg1, Plcl1, Pld1, Plekhh2, Plpp1, Plxdc2, Plxna4, Ppp1r9a, Prag1, Prkca, Prkce, Pros1, Prox1, Psat1, Ptgfrn, Ptgs1, Ptprm, Rapgef5, Rasgrp3, Rcan1,
Ric3, Rnf19b, Rtn1, Sall1, Sall3, Selplg, Sema4g, Sgce, Sgk1, Siglech, Sipa1l1, Sirpa, Slc12a2, Slc1a3, Slc24a3, Slc2a5, Smap2, Snn, Sort1, Sparc, Spata13, Speg, Spire1, Srgap2, St3gal5,
Tanc2, Tbc1d16, Tbpl1, Tgfa, Tlr3, Tmc7, Tmem119, Tmem204, Tmem44, Tmem63a, Tnf, Tnfrsf21, Tppp, Trio, Ttll3, Tuba1a, Txnip, Ube2f, Upk1b, Usp24, Yes1, Ywhah, Zbtb18, Zfp697, Zfp715

Down-regulated or lower (250):
Cd44, Rbms1, Bcl2l11, Wfdc17, Mdfic, Sp100, Antxr2, Ccl24, Itga4, Gpr65, Clec4e, Mpp1, Ifi27l2a, Slc14a1, Runx3, Ripor2, Ifitm2, Ptpn22, Vegfa, Adgre5, Plxna1, Ptger4, Cbr2, Mmp14, Rnf150,
Rbpj, Sdcbp, Oasl2, Tpd52, Osm, Plbd1, Utp14b, Cxcr4, Gadd45g, Dgat1, Plin2, Tmem176a, Trps1, Pvr, Reps2, Ahnak, Igsf6, Ndst1, B4galt6, Cxcl2, Crem, Lrp6, Atp2b1, Ahr, Raph1,
Cd63, St8sia4, Cd14, Cd36, Fn1, Kcnj10, Cd74, Tiparp, Vcam1, Ifitm3, Rap2b, Arhgef3, Fem1c, Il10, Ifi203, Pf4, Ifnar1, Clic4, Ctsc, Clec4a1, H2-Ab1, Clec2i, Map3k1, Syne2, Cpne2,
Apobec1, Fxyd5, Stk17b, Nr4a2, Pgap1, Stap1, Bmp2, Atosa, Tm6sf1, Mrc1, Slc25a3, Hip1, Trf, Bltp3b, Bcl2a1d, Fosb, Ccr1, Nrp1, Wwp1, Tle1, Runx2, Hepacam2, mt-Co1, Adgre1, Ptgs2,
Itsn1, Sik1, Atp1a3, Stab1, Ms4a6b, Pltp, Tasl2, Tmem176b, Pmepa1, Got1, Vim, Tlr8, Thbd, Nfil3, Lilrb4a, Cmah, Xylt1, Srgn, Cyp4f16, Gpd2, Atp8b4, Myo5a, Metrnl, Rab7b, Pim1,
Epb41l3, Hsph1, Il1b, Gpr132, Ifi211, Zmynd15, Rcbtb2, Jag1, Nr4a3, Eps8, Il1rn, Hacd4, Gvin3, Samhd1, Clec7a, Cybb, Fgl2, H2-Aa, Pla2g7, C4b, Arhgap15, Lrrc8c, Mmp13, Itgal, Cd38,
Nedd9, Siglec1, Gpr165, Cyfip2, Trim25, Plxnc1, Hspa4l, Gstm1, Nuak2, Mndal, Il12b, Thap6, Stom, AI607873, Ifi205, Rgs1, Klf6, Ms4a7, Galc, Iqgap1, F13a1, Jdp2, Sorl1, Eps15, Bltp2,
Slc44a1, AB124611, Nlrc4, Ms4a6c, Adam33, Thbs1, Ybx1, Slamf7, St3gal1, Rab11fip1, Klf4, Anxa5, Axl, Klra2, Sh3pxd2b, Slfn5, Sorbs3, Foxn2, Cxcl1, Gramd1b, Cd93, Kcna3, Adam19, Sptbn1, Tmbim1,
Cp, Xdh, Nap1l1, Calm1, Lilrb4b, Sh3bgrl, Psd3, Apoe, Smim14, S1pr1, Serpinb8, Tmem123, Arhgap19, Rapgef2, Dclre1c, Sash1, Fosl2, Acsf2, Igf1, Gk, Ifi204, Dse, Abca1, Sdc3, Clec12a,
Frmd6, Dab2, Man2a1, Ets2, Ccr2, Oas3, Ms4a14, Isy1, Aoah, Adgb, Ifi213, Lyz2, Cytip, H2-Eb1, Msr1, Mapkapk3, Mfsd6, Ezr, Gas7, Cenpa, Samd9l, Eprs1, Sdc4, Tgfbi, Arhgap26
